# CPC013 PC3 24H-BRD-K11663430-10.0

Organism: Homo sapiens
Source: Enrichr library LINCS L1000 Chem Pert
Set type: genes differentially expressed after treatment with a drug or compound
Resource: https://clue.io/

Up-regulated or higher (24):
- CASP1 (caspase 1)
- DUSP22 (dual specificity phosphatase 22)
- CORO1A (coronin 1A)
- ATP6V0A1 (ATPase H+ transporting V0 subunit a1)
- HNRNPH3 (heterogeneous nuclear ribonucleoprotein H3)
- SDHAF3 (succinate dehydrogenase complex assembly factor 3)
- RETREG2 (reticulophagy regulator family member 2)
- DR1 (down-regulator of transcription 1)
- DEFB1 (defensin beta 1)
- GRK6 (G protein-coupled receptor kinase 6)
- FGA (fibrinogen alpha chain)
- PPP6R1 (protein phosphatase 6 regulatory subunit 1)
- ASPH (aspartate beta-hydroxylase)
- IPO13 (importin 13)
- RIPOR1 (RHO family interacting cell polarization regulator 1)
- WASHC3 (WASH complex subunit 3)
- PECR (peroxisomal trans-2-enoyl-CoA reductase)
- HFE (homeostatic iron regulator)
- SRC (SRC proto-oncogene, non-receptor tyrosine kinase)
- IL27RA (interleukin 27 receptor subunit alpha)
- GTPBP8 (GTP binding protein 8)
- ATP5MJ (ATP synthase membrane subunit j)
- CCNA2 (cyclin A2)
- ODAD2 (outer dynein arm docking complex subunit 2)

Down-regulated or lower (18):
DUSP4, HBB, ZZEF1, DERA, B4GALT7, LPGAT1, ZNF839, GFER, AGXT, ACTN4, BMP3, CUL9, DHRS11, NRF1, ARL6IP1, WNT6, TSPAN4, EIF3M
